Organism: Homo sapiens
Source: Harmonizome dataset Carcinogenome Chemical Perturbation Carcinogenicity Signatures
Set type: small molecule perturbation
Association: gene-small molecule perturbation associations by differential expression of gene following small molecule perturbation
Measurement: gene expression by L1000 assay

Increased expression (104):
- DUSP6 (dual specificity phosphatase 6)
- SERPINE1 (serpin family E member 1)
- HERPUD1 (homocysteine inducible ER protein with ubiquitin like domain 1)
- WIF1 (Wnt inhibitory factor 1)
- DNAJB2 (DnaJ heat shock protein family (Hsp40) member B2)
- HMGA2 (high mobility group AT-hook 2)
- CCDC92 (coiled-coil domain containing 92)
- MAP4K4 (mitogen-activated protein kinase kinase kinase kinase 4)
- CTSL (cathepsin L)
- NRIP1 (nuclear receptor interacting protein 1)
- SOX4 (SRY-box transcription factor 4)
- GRN (granulin precursor)
- ABHD6 (abhydrolase domain containing 6, acylglycerol lipase)
- TMEM50A (transmembrane protein 50A)
- LAGE3 (L antigen family member 3)
- PYGL (glycogen phosphorylase L)
- P4HA2 (prolyl 4-hydroxylase subunit alpha 2)
- NAGK (N-acetylglucosamine kinase)
- GFPT1 (glutamine--fructose-6-phosphate transaminase 1)
- KIFBP (kinesin family binding protein)
- RAC2 (Rac family small GTPase 2)
- GRB10 (growth factor receptor bound protein 10)
- SPG11 (SPG11 vesicle trafficking associated, spatacsin)
- CARS1 (cysteinyl-tRNA synthetase 1)
- DYNLT3 (dynein light chain Tctex-type 3)
- IER3 (immediate early response 3)
- DHRS7 (dehydrogenase/reductase 7)
- FHL2 (four and a half LIM domains 2)
- PAPSS1 (3'-phosphoadenosine 5'-phosphosulfate synthase 1)
- COPB1 (coat protein complex I subunit beta 1)
- CIRBP (cold inducible RNA binding protein)
- ELAC2 (elaC ribonuclease Z 2)
- NMRK1 (nicotinamide riboside kinase 1)
- POLD4 (DNA polymerase delta 4, accessory subunit)
- GPX4 (glutathione peroxidase 4)
- CASP2 (caspase 2)
- VOPP1 (VOPP1 WW domain binding protein)
- NUCB2 (nucleobindin 2)
- GDI1 (GDP dissociation inhibitor 1)
- ARMCX2 (armadillo repeat containing X-linked 2)
- RABAC1 (Rab acceptor 1)
- KCNK1 (potassium two pore domain channel subfamily K member 1)
- GARS1 (glycyl-tRNA synthetase 1)
- MTHFD2 (methylenetetrahydrofolate dehydrogenase (NADP+ dependent) 2, methenyltetrahydrofolate cyclohydrolase)
- ST6GALNAC2 (ST6 N-acetylgalactosaminide alpha-2,6-sialyltransferase 2)
- OSTF1 (osteoclast stimulating factor 1)
- CLCA2 (chloride channel accessory 2)
- HMGCL (3-hydroxy-3-methylglutaryl-CoA lyase)
- GLRX (glutaredoxin)
- PLAUR (plasminogen activator, urokinase receptor)
- GABARAP (GABA type A receptor-associated protein)
- CCS (copper chaperone for superoxide dismutase)
- SV2B (synaptic vesicle glycoprotein 2B)
- FOSL1 (FOS like 1, AP-1 transcription factor subunit)
- MACF1 (microtubule actin crosslinking factor 1)
- CALCOCO1 (calcium binding and coiled-coil domain 1)
- VAT1 (vesicle amine transport 1)
- HDLBP (high density lipoprotein binding protein)
- ATP6V1F (ATPase H+ transporting V1 subunit F)
- AARS1 (alanyl-tRNA synthetase 1)
- RTCA (RNA 3'-terminal phosphate cyclase)
- EIF4A2 (eukaryotic translation initiation factor 4A2)
- DUSP10 (dual specificity phosphatase 10)
- TM9SF2 (transmembrane 9 superfamily member 2)
- TEX264 (testis expressed 264, ER-phagy receptor)
- YIPF3 (Yip1 domain family member 3)
- CALU (calumenin)
- CEPT1 (choline/ethanolamine phosphotransferase 1)
- STX1A (syntaxin 1A)
- SNCA (synuclein alpha)
- TALDO1 (transaldolase 1)
- GALE (UDP-galactose-4-epimerase)
- UBA1 (ubiquitin like modifier activating enzyme 1)
- CDC34 (cell division cycle 34, ubiquitin conjugating enzyme)
- HTR1F (5-hydroxytryptamine receptor 1F)
- VPS8 (VPS8 subunit of CORVET complex)
- DUSP4 (dual specificity phosphatase 4)
- ARMCX3 (armadillo repeat containing X-linked 3)
- RNF187 (ring finger protein 187)
- ST18 (ST18 C2H2C-type zinc finger transcription factor)
- HBA1 (hemoglobin subunit alpha 1)
- LYPD3 (LY6/PLAUR domain containing 3)
- SH3BGRL3 (SH3 domain binding glutamate rich protein like 3)
- ACOX2 (acyl-CoA oxidase 2)
- TMEM214 (transmembrane protein 214)
- PGPEP1 (pyroglutamyl-peptidase I)
- WIPI1 (WD repeat domain, phosphoinositide interacting 1)
- PKP1 (plakophilin 1)
- PLAU (plasminogen activator, urokinase)
- FOSB (FosB proto-oncogene, AP-1 transcription factor subunit)
- CTSF (cathepsin F)
- CHPF2 (chondroitin polymerizing factor 2)
- TAC4 (tachykinin precursor 4)
- LARP6 (La ribonucleoprotein 6, translational regulator)
- MLPH (melanophilin)
- PCK2 (phosphoenolpyruvate carboxykinase 2, mitochondrial)
- EN2 (engrailed homeobox 2)
- SLC2A10 (solute carrier family 2 member 10)
- FAM114A1 (family with sequence similarity 114 member A1)
- ULBP2 (UL16 binding protein 2)
- STK25 (serine/threonine kinase 25)
- CYB5R2 (cytochrome b5 reductase 2)
- SGCB (sarcoglycan beta)
- MZB1 (marginal zone B and B1 cell specific protein)

Decreased expression (145):
MSMO1, PLS1, NSDHL, FDFT1, RGS2, PUF60, YTHDF1, CDC20, CCNB2, HMGCS1, AGPAT5, TOP2A, ZNF16, HMGB2, BIRC5, FOXJ3, TUBB6, SESN1, NOP16, KIF14, SNRPE, FOXM1, MVD, PCCB, TIMM8A,
INSIG1, PRR15L, CCNA2, ARHGAP15, MAD2L1, THSD7A, MELK, SETD1A, BLMH, ABCB1, PDSS1, ISOC1, IDI1, RUVBL1, FJX1, ADRB2, IPO4, SNX7, LSM5, SMNDC1, EBNA1BP2, CTNNAL1, ELOVL6, ZCCHC10, MRPL11,
CDC25B, NDUFA9, NDC80, KBTBD4, TWNK, GCH1, SEH1L, CEMIP2, MAK16, KIF18B, CYP51A1, CCNC, FXN, MLH1, TEAD4, FBL, DCK, KIF11, CTBP2, PPM1D, PNPO, LSM6, BNIP1, SLC25A10, SOAT2,
NOP14, SNRPA1, HMGCR, COX16, SCRIB, PLEKHA4, SPC25, NDUFAF4, CDC25C, BRIX1, ZNF35, TMOD1, LBR, PBK, UBR7, NEIL3, CD24, HSD17B7, UBE2D2, ESRP2, CDX2, SLC29A2, SNRPD2, CAAP1, TAF5,
ZNF26, ENOPH1, HMMR, G3BP1, GGT5, CDC23, P2RY14, SPAG1, ZNF263, KANSL2, PSME1, NR2F1, NAT10, PAK1IP1, PLAC8, UBE2J1, DHX29, MTRR, LINS1, GLI1, TCEAL1, TTK, PLK1, SPON1, LSM3,
SCML1, SOD3, SLC25A32, RPA3, NDC1, GEMIN2, AGO2, PCYT2, KIF20A, TTC12, DBF4, IFIT5, CETN3, PRMT1, DDX54, TOMM34, NOC3L, DCAF17, PEX3, PARPBP

Set: CRCGN015_MCF10A_48H:E13
bisphenol-a 99.96 um perturbation at 48 h in MCF10A (Carcinogenome)
